Organism: Homo sapiens
Source: Harmonizome dataset CMAP Signatures of Differentially Expressed Genes for Small Molecules
Set type: small molecule perturbation
Association: gene-small molecule associations by differential expression of gene following small molecule perturbation
Measurement: gene expression by microarray

Increased expression (98):
ZNF267, BRD1, DYRK3, PRKACA, ZBTB7A, DRC4, NAA16, FUT1, STK16, MBD4, ESR1, PPIL2, EPHB2, SLC30A5, SIN3B, BMP2K, PILRB, CENPT, TBC1D13, SYNJ2, HDAC5, TTC38, SYNRG, HLX, MYLK,
SAFB2, RPS6KA2, UNC93B1, RXRA, E2F4, IGF1R, RCBTB2, BAIAP2, CLCN6, IMPACT, WT1, DGCR2, FXR2, TNFRSF14, CASKIN2, ATG3, METTL3, ACADSB, TPRA1, TMEM97, TUT1, SPPL2B, UBE2D4, RBM19, KIF5C,
ABHD8, OASL, SLC46A3, AGFG2, SPN, SGSH, GNAI3, QTRT1, PGAP3, CACNB3, HABP4, ATP9B, SFI1, SCAF4, EFNB1, PIM1, PHKG2, CDKN1C, ZNF219, KRIT1, PLCB3, ABCA7, POM121, SEMA4G, ANKZF1,
TMEM183A, PNPLA4, TRIM62, PAK1IP1, NF1, RPS17P5, GPER1, AMBRA1, CHPF, NTSR1, KDM4A, CDK10, SAMD4A, RFX7, CNTNAP1, SF3A2, AGRN, GGA2, DBF4B, BAP1, CHST3, SMG5, VPS37A

Decreased expression (98):
- TSPAN1 (tetraspanin 1)
- TNFSF15 (TNF superfamily member 15)
- PGPEP1 (pyroglutamyl-peptidase I)
- MAP3K2 (mitogen-activated protein kinase kinase kinase 2)
- ZC2HC1C (zinc finger C2HC-type containing 1C)
- CCNT1 (cyclin T1)
- MTHFD2L (methylenetetrahydrofolate dehydrogenase (NADP+ dependent) 2 like)
- PTCD2 (pentatricopeptide repeat domain 2)
- ZBTB38 (zinc finger and BTB domain containing 38)
- PACS1 (phosphofurin acidic cluster sorting protein 1)
- BTF3P12 (basic transcription factor 3 pseudogene 12)
- CBL (Cbl proto-oncogene)
- IDI2-AS1 (IDI2 antisense RNA 1)
- ZNF408 (zinc finger protein 408)
- PPRC1 (PPARG related coactivator 1)
- BTNL3 (butyrophilin like 3)
- SLC9A7 (solute carrier family 9 member A7)
- ARMC6 (armadillo repeat containing 6)
- MMP9 (matrix metallopeptidase 9)
- TMEM209 (transmembrane protein 209)
- DHRS9 (dehydrogenase/reductase 9)
- APBB1 (amyloid beta precursor protein binding family B member 1)
- DOLPP1 (dolichyldiphosphatase 1)
- ABHD17B (abhydrolase domain containing 17B, depalmitoylase)
- EML4 (EMAP like 4)
- NUP62CL (nucleoporin 62 C-terminal like)
- AGO4 (argonaute RISC component 4)
- CFAP69 (cilia and flagella associated protein 69)
- MTERF4 (mitochondrial transcription termination factor 4)
- MTNAP1 (mitochondrial nucleoid associated protein 1)
- CA5BP1 (carbonic anhydrase 5B pseudogene 1)
- YIF1B (Yip1 interacting factor homolog B, membrane trafficking protein)
- TRIM25 (tripartite motif containing 25)
- KCTD20 (potassium channel tetramerization domain containing 20)
- SLC35F6 (solute carrier family 35 member F6)
- SMPD2 (sphingomyelin phosphodiesterase 2)
- STARD5 (StAR related lipid transfer domain containing 5)
- C1R (complement C1r)
- RELB (RELB proto-oncogene, NF-kB subunit)
- PADI2 (peptidyl arginine deiminase 2)
- SCYL2 (SCY1 like pseudokinase 2)
- TMEM53 (transmembrane protein 53)
- IL6 (interleukin 6)
- METTL25B (methyltransferase like 25B)
- SNORA21 (small nucleolar RNA, H/ACA box 21)
- SIX1 (SIX homeobox 1)
- ACTG2 (actin gamma 2, smooth muscle)
- NSUN6 (NOP2/Sun RNA methyltransferase 6)
- MANBA (mannosidase beta)
- GPR176 (G protein-coupled receptor 176)
- ANG (angiogenin)
- ZNF197 (zinc finger protein 197)
- SCIN (scinderin)
- PIM2 (Pim-2 proto-oncogene, serine/threonine kinase)
- PADI1 (peptidyl arginine deiminase 1)
- MAP2 (microtubule associated protein 2)
- USP36 (ubiquitin specific peptidase 36)
- ZDHHC24 (zDHHC palmitoyltransferase 24)
- KYAT1 (kynurenine aminotransferase 1)
- FER (FER tyrosine kinase)
- GATC (glutamyl-tRNA amidotransferase subunit C)
- YY2 (YY2 transcription factor)
- EXOSC5 (exosome component 5)
- C4BPA (complement component 4 binding protein alpha)
- MORN1 (MORN repeat containing 1)
- AGPAT3 (1-acylglycerol-3-phosphate O-acyltransferase 3)
- INF2 (inverted formin 2)
- STAG3 (STAG3 cohesin complex component)
- SETD1A (SET domain containing 1A, histone lysine methyltransferase)
- LMO7 (LIM domain 7)
- GID4 (GID complex subunit 4 homolog)
- GUCY1B2 (guanylate cyclase 1 soluble subunit beta 2 (pseudogene))
- STAG3L4 (STAG3 cohesin complex component like 4 (pseudogene))
- PRPH (peripherin)
- GNA14 (G protein subunit alpha 14)
- TAF13 (TATA-box binding protein associated factor 13)
- TST (thiosulfate sulfurtransferase)
- ANXA10 (annexin A10)
- IFI30 (IFI30 lysosomal thiol reductase)
- IRAK4 (interleukin 1 receptor associated kinase 4)
- PCDHA9 (protocadherin alpha 9)
- SLC25A40 (solute carrier family 25 member 40)
- CHM (CHM Rab escort protein)
- LOC202181
- EPHA4 (EPH receptor A4)
- NOL12 (nucleolar protein 12)
- RPL13P5 (ribosomal protein L13 pseudogene 5)
- RAB4B (RAB4B, member RAS oncogene family)
- CUZD1 (CUB and zona pellucida like domains 1)
- FBRS (fibrosin)
- KDM7A (lysine demethylase 7A)
- NYNRIN (NYN domain and retroviral integrase containing)
- MICOS10P1 (MICOS10 pseudogene 1)
- DUSP2 (dual specificity phosphatase 2)
- HCG4 (HLA complex group 4)
- HSD17B14 (hydroxysteroid 17-beta dehydrogenase 14)
- SH3BGR (SH3 domain binding glutamate rich protein)
- ARL14 (ARF like GTPase 14)

Gene set: SB-202190-7058
